Gene set: CPC012 PC3 24H-vorinostat-10.0
Species: Homo sapiens
Database: Enrichr library LINCS L1000 Chem Pert
Set type: genes differentially expressed after treatment with a drug or compound
Resource: https://clue.io/

Up-regulated or higher (118):
- A4GALT (alpha 1,4-galactosyltransferase (P1PK blood group))
- ACOX1 (acyl-CoA oxidase 1)
- ADAM17 (ADAM metallopeptidase domain 17)
- ADH5 (alcohol dehydrogenase 5 (class III), chi polypeptide)
- AK2 (adenylate kinase 2)
- AKR1C2 (aldo-keto reductase family 1 member C2)
- AKR1C3 (aldo-keto reductase family 1 member C3)
- ANGEL2 (angel homolog 2)
- ANXA2P1 (annexin A2 pseudogene 1)
- ANXA2P2 (annexin A2 pseudogene 2)
- AP1S1 (adaptor related protein complex 1 subunit sigma 1)
- AP1S2 (adaptor related protein complex 1 subunit sigma 2)
- APMAP (adipocyte plasma membrane associated protein)
- APOE (apolipoprotein E)
- APOOL (apolipoprotein O like)
- ARID1A (AT-rich interaction domain 1A)
- ATP6AP2 (ATPase H+ transporting accessory protein 2)
- ATP6V0A2 (ATPase H+ transporting V0 subunit a2)
- ATXN1 (ataxin 1)
- ATXN10 (ataxin 10)
- ATXN2L (ataxin 2 like)
- BHMT2 (betaine--homocysteine S-methyltransferase 2)
- BMP15 (bone morphogenetic protein 15)
- BRCA2 (BRCA2 DNA repair associated)
- CACNA1D (calcium voltage-gated channel subunit alpha1 D)
- CASKIN2 (CASK interacting protein 2)
- CCDC144A (coiled-coil domain containing 144A)
- CCKBR (cholecystokinin B receptor)
- CCND2 (cyclin D2)
- CCR9 (C-C motif chemokine receptor 9)
- CDC14B (cell division cycle 14B)
- CDK10 (cyclin dependent kinase 10)
- CLCN7 (Cl-/H+ antiporter 7)
- CLDN18 (claudin 18)
- CLEC4A (C-type lectin domain family 4 member A)
- CMAS (cytidine monophosphate N-acetylneuraminic acid synthetase)
- COPS7B (COP9 signalosome subunit 7B)
- COPS8 (COP9 signalosome subunit 8)
- COPZ2 (coat protein complex I subunit zeta 2)
- CORO1A (coronin 1A)
- CXCL5 (C-X-C motif chemokine ligand 5)
- DCTD (dCMP deaminase)
- DNMT3L (DNA methyltransferase 3 like)
- DPT (dermatopontin)
- DR1 (down-regulator of transcription 1)
- DST (dystonin)
- DSTNP2 (DSTN pseudogene 2)
- DYRK2 (dual specificity tyrosine phosphorylation regulated kinase 2)
- EAPP (E2F associated phosphoprotein)
- ECEL1 (endothelin converting enzyme like 1)
- EDA (ectodysplasin A)
- EDEM3 (ER degradation enhancing alpha-mannosidase like protein 3)
- EI24 (EI24 autophagy associated transmembrane protein)
- ELK1 (ETS transcription factor ELK1)
- ENPP1 (ectonucleotide pyrophosphatase/phosphodiesterase 1)
- EPB41L1 (erythrocyte membrane protein band 4.1 like 1)
- EPOR (erythropoietin receptor)
- ERC2-IT1 (ERC2 intronic transcript 1)
- FBXL12 (F-box and leucine rich repeat protein 12)
- FBXO24 (F-box protein 24)
- FCER1G (Fc epsilon receptor Ig)
- FEZ2 (fasciculation and elongation protein zeta 2)
- FLJ42627 (uncharacterized LOC645644)
- GADD45A (growth arrest and DNA damage inducible alpha)
- GAL (galanin and GMAP prepropeptide)
- GNAT1 (G protein subunit alpha transducin 1)
- GOLGA1 (golgin A1)
- GRK6 (G protein-coupled receptor kinase 6)
- GYPA (glycophorin A (MNS blood group))
- H2BC5 (H2B clustered histone 5)
- HLA-DRA (major histocompatibility complex, class II, DR alpha)
- IGFBP1 (insulin like growth factor binding protein 1)
- IPO13 (importin 13)
- KAT2B (lysine acetyltransferase 2B)
- LAMA3 (laminin subunit alpha 3)
- LEPR (leptin receptor)
- LOXL2 (lysyl oxidase like 2)
- MAP2K2 (mitogen-activated protein kinase kinase 2)
- MAP4K1 (mitogen-activated protein kinase kinase kinase kinase 1)
- MARF1 (meiosis regulator and mRNA stability factor 1)
- MCTP1 (multiple C2 and transmembrane domain containing 1)
- MEIS3P1 (Meis homeobox 3 pseudogene 1)
- MRPL33 (mitochondrial ribosomal protein L33)
- MSX1 (msh homeobox 1)
- MT1G (metallothionein 1G)
- MTERF3 (mitochondrial transcription termination factor 3)
- MTMR7 (myotubularin related protein 7)
- NBR1 (NBR1 autophagy cargo receptor)
- NCK1 (NCK adaptor protein 1)
- NCR3 (natural cytotoxicity triggering receptor 3)
- NEU2 (neuraminidase 2)
- NEUROG3 (neurogenin 3)
- NOL3 (nucleolar protein 3)
- NOP14-AS1 (NOP14 antisense RNA 1)
- NPAS2 (neuronal PAS domain protein 2)
- NPM1 (nucleophosmin 1)
- NPR2 (natriuretic peptide receptor 2)
- NR3C1 (nuclear receptor subfamily 3 group C member 1)
- OGFRL1 (opioid growth factor receptor like 1)
- PAGR1 (PAXIP1 associated glutamate rich protein 1)
- PKP3 (plakophilin 3)
- POU5F1P4 (POU class 5 homeobox 1 pseudogene 4)
- PPIG (peptidylprolyl isomerase G)
- PROS1 (protein S)
- PTK2B (protein tyrosine kinase 2 beta)
- RAB3GAP2 (RAB3 GTPase activating non-catalytic protein subunit 2)
- RNF19A (ring finger protein 19A, RBR E3 ubiquitin protein ligase)
- SLC5A6 (solute carrier family 5 member 6)
- SMC1A (structural maintenance of chromosomes 1A)
- TAF1A (TATA-box binding protein associated factor, RNA polymerase I subunit A)
- TAF7L (TATA-box binding protein associated factor 7 like)
- TAFAZZIN (tafazzin, phospholipid-lysophospholipid transacylase)
- TCP11L1 (t-complex 11 like 1)
- TGFBR2 (transforming growth factor beta receptor 2)
- TMEM230 (transmembrane protein 230)
- TMEM97 (transmembrane protein 97)
- UBOX5 (U-box domain containing 5)
- XK (X-linked Kx blood group antigen, Kell and VPS13A binding protein)

Down-regulated or lower (83):
ACTR5, ACVR1, ADAT1, ADGRE3, AGER, ALG12, ALMS1, AP1M2, AP2S1, APC2, ATP2A3, ATP6V1D, AURKA, AXIN1, B3GALT1, BLCAP, BTN3A1, C2CD2, CAMK2G, CD52, CD84, CDHR5, CDV3, CENPE, COMMD4,
CROCC, CTAG2, CUL4B, CYP1A1, DAXX, DBP, DCK, DDOST, DDX3X, DEGS1, DICER1, DMAC2L, DUSP4, EED, EFNA4, EHBP1, ELF4, EML3, EVX1, FAM120A, FAM13A, GAPDH, GPR161, GSPT2, H3C8,
HLA-DMA, HLA-DRA, ITCH, KNG1, KNL1, LINC01565, LYRM1, MVB12B, MYBL2, NCK2, NIPSNAP1, NQO2, NUDT21, NUP133, OXCT1, RECK, RFX5, RITA1, RLBP1, SCRN1, SH3BP5, SLC25A46, SRC, STAT5B, TIMM17B,
TMCO1, TOP2A, TSPAN4, UBE2L6, UBE3C, VCAN, VPS72, ZC2HC1C
